Silenced gene: EBP
Species: Homo sapiens
Database: CM4AI KOLF21J CRISPRi Gene Perturbation Atlas, Harmonizome

Up-regulated genes (222):
AADAT, ABCA10, ABCG5, ACOT12, ACP2, ACTR3, ACTR3C, ADAMDEC1, ADGRD2, ADORA3, AGR2, ANKRD30BL, ANKRD62, APOA5, ASB12, ASPDH, ATOH8, AVPR1B, BEND5, BHLHA9, BHLHE23, BIRC3, BRF2, C10orf67, C12orf43,
C20orf173, C4orf17, CACNA1S, CALCB, CAMK2A, CAMK2B, CAPN14, CARD16, CASP5, CCDC70, CCR6, CEACAM16, CFAP161, CFAP61, CFAP97, CFC1, CFI, CNKSR3, COG1, CPO, CTRB1, CTXND1, CXCL2, CYTH4, DDN,
DERPC, DHX29, DHX32, DKK4, DMBX1, DNAJB13, DPEP2, DPP7, DRC1, DRC5, DYRK1B, ENPP6, EVPLL, EXOC1L, EXTL1, F2RL3, FABP4, FAM167A, FAM9C, FATE1, FCER1G, FGL2, FLOT1, FLRT3, FOLR2,
FPR2, FUS, FXYD6, GALNT15, GARIN1A, GCLC, GDPD4, GGN, GIPC1, GNAT3, GOLGA8M, GP1BB, GPRC5A, GPX5, GRIK3, HAMP, HBE1, HES2, HGFAC, HMGCR, HPR, HRK, HSPB6, IL12RB1, INTS1,
IPPK, ISCA1, ISX, ITGAD, JUND, KCNA7, KCNE4, KCNF1, KCNIP3, KLK15, LBX2, LHFPL6, LHFPL7, LIX1, LMOD3, LMX1A, LOC124901872, LRIT3, LRRC46, LRRN4CL, LRRTM1, LTB4R2, MAGEA11, MCHR2, MEI4,
MRGPRE, MRPL27, MS4A15, MYADML2, MYBPHL, MYZAP, NEIL3, NFILZ, NHERF4, NOBOX, NR0B1, NSDHL, OAZ1, OAZ2, OC90, OCM, OPN1SW, OR13G1, OR1C1, OTP, PCMTD1, PHF24, PLK1, PLPP5, PPM1D,
PRG2, PROX2, PRPH, PTGER3, PTGFR, PTGS2, PTPRC, RASAL3, RHEX, ROM1, RPL39L, RSAD2, RSPH10B, S100A13, S100A7, S100B, SARM1, SASH3, SCG2, SERPINB2, SERPINE2, SETDB1, SLC12A3, SLC22A11, SLC22A7,
SLC2A5, SLC35D3, SLC36A3, SLC38A8, SLC5A7, SLC9A4, SLX4, SMIM17, SPAG8, SPEGNB, SPRR2F, SRGN, SSR4, SSTR1, SSTR2, STAP1, STING1, STMN4, STRA6, SULT1C3, TAS1R3, TAS2R1, TAS2R50, TAT, TBC1D1,
TBX15, TCEAL1, TCP11, TGM1, THAP12, TMEM176B, TMPRSS11D, TNFSF10, TREM2, TRIM42, TUBA3D, TYROBP, UBA7, UPK3A, WNT8B, XCL2, XPNPEP2, ZACN, ZAN, ZNF441, ZNF543, ZNF593OS
